# TIGAR

Organism: Homo sapiens
Source: CM4AI KOLF21J CRISPRi Gene Perturbation Atlas, Harmonizome

Up-regulated genes (250):
ACAD9, ACR, ACVRL1, ADAM33, ADAMTS4, ADAMTSL5, ADGB, AGTR1, AIFM3, ANGPTL5, ANKRD18A, ANKRD42, AP1S1, ARFRP1, ARHGAP10, ARHGAP40, ARHGEF26, ATP13A4, ATP6V0D2, B4GALNT1, BORA, BRICD5, BTBD8, BTNL8, C1QL2,
C20orf144, C2orf78, C2orf80, C8orf74, CABCOCO1, CARD6, CARNS1, CASP4, CCDC198, CCDC9B, CD48, CELA3A, CES5A, CFHR4, CHRNB2, CIB4, CIBAR2, CIMAP1D, CIMAP2, CIMIP2B, CKM, CLEC20A, COL14A1, COL18A1, COL22A1,
COPS5, CPPED1, CSTL1, CTPS1, CTSS, CTXND1, CYP4A22, DDX46, DEFB131B, DMAP1, DMTN, DNAJB13, DRD2, EFCAB3, ERAL1, ERAS, ERFL, EVPLL, EXO1, FAM180A, FAM90A26, FCER2, FGF10, FLVCR2, FOXA1,
GAGE10, GBP4, GBP6, GBX2, GDF6, GIMAP4, GJB1, GJC2, GNG8, GPHA2, GPR37L1, GPR6, GPR87, GSTA1, GTF2I, GZMM, H3-5, HCAR1, HGD, HOOK2, HPR, HRH1, HTR3C, HTR3E, HYCC2,
IFITM10, IL2RB, IL37, IL4, INTS12, ISOC2, KCNK9, KCNRG, KLK11, KPNA5, KRT8, KRTAP13-4, LAMA3, LAMTOR4, LANCL3, LAT2, LBHD1, LEFTY2, LGSN, LMNB2, LOC107986837, LONRF3, LRRIQ4, LRRK2, LRRN4,
MAGEA9B, MAP3K19, MAPK12, MCCD1, MDGA1, METAP1, MIOX, MMADHC, MROH9, MYOZ2, NAPSA, NCMAP, NCR3, NEU1, NEU4, NFE2, NKPD1, NLRP10, NNMT, NOTCH2NLA, NOX1, NOX3, NPFFR1, NPRL2, NPSR1,
NR2C1, NRN1, NT5DC4, NUTM2A, NUTM2D, NXPE1, NYX, OBSL1, OPN3, OVOL1, P2RX2, PADI3, PAGE2, PCDHA3, PCDHB9, PCDHGA4, PCDHGA7, PCDHGB1, PDE7B, PECAM1, PGAM4, PGR, PHGR1, PITX2, POU1F1,
PRPF38B, PRPF40A, PRRX1, PRSS51, PSKH2, PSMD5, PTH2, RABGGTB, RABL2A, RAPSN, RBP4, RFX5, RNPC3, ROPN1, RORC, RPEL1, RRP36, RTN4RL1, SASH3, SECISBP2, SEL1L2, SH2D7, SHE, SHISA8, SHTN1,
SLAMF1, SLC17A6, SLC22A16, SLC28A1, SLC30A10, SLC9C2, SMIM32, SMIM35, SMTNL2, SOSTDC1, SOWAHB, SPATA31E1, SPATA31H1, SPATA4, SRPK3, STK24, SULT2B1, SYCP2, TAS2R19, TBC1D2B, TCP11L2, THBD, THEM5, THPO, TIPE2,
TM4SF5, TMIE, TMPRSS11D, TRHR, TRMT6, TRPC5OS, TUBA3D, TWIST1, UFD1, UNC45B, UNC79, VSIR, VWA7, WDR31, WDR64, WNT4, WNT6, WNT7B, ZBTB5, ZCCHC12, ZFAT, ZIC4, ZNF541, ZNF837, ZPLD1
